Set: CPC006 A375 24H-BRD-K66792149-11.1
Species: Homo sapiens
Database: Enrichr library LINCS L1000 Chem Pert
Set type: genes differentially expressed after treatment with a drug or compound
Resource: https://clue.io/

Up-regulated or higher (111):
- ADCY2 (adenylate cyclase 2)
- AFF1 (ALF transcription elongation factor 1)
- AGPAT1 (1-acylglycerol-3-phosphate O-acyltransferase 1)
- AKR1B1 (aldo-keto reductase family 1 member B)
- AKT1 (AKT serine/threonine kinase 1)
- ALDH3A1 (aldehyde dehydrogenase 3 family member A1)
- ALDH3A2 (aldehyde dehydrogenase 3 family member A2)
- ALDH7A1 (aldehyde dehydrogenase 7 family member A1)
- ALG12 (ALG12 alpha-1,6-mannosyltransferase)
- ALG8 (ALG8 alpha-1,3-glucosyltransferase)
- ANP32A (acidic nuclear phosphoprotein 32 family member A)
- APOE (apolipoprotein E)
- AQP1 (aquaporin 1 (Colton blood group))
- ARL8B (ARF like GTPase 8B)
- ASRGL1 (asparaginase and isoaspartyl peptidase 1)
- ATF2 (activating transcription factor 2)
- ATP2B1 (ATPase plasma membrane Ca2+ transporting 1)
- ATP2C1 (ATPase secretory pathway Ca2+ transporting 1)
- ATP6V1D (ATPase H+ transporting V1 subunit D)
- BTF3P11 (basic transcription factor 3 pseudogene 11)
- C2CD5 (C2 calcium dependent domain containing 5)
- CAPG (capping actin protein, gelsolin like)
- CAPN6 (calpain 6)
- CAV2 (caveolin 2)
- CAV3 (caveolin 3)
- CBLL1 (Cbl proto-oncogene like 1)
- CCDC106 (coiled-coil domain containing 106)
- CCL25 (C-C motif chemokine ligand 25)
- CCND1 (cyclin D1)
- CCR9 (C-C motif chemokine receptor 9)
- CDC40 (cell division cycle 40)
- CDH3 (cadherin 3)
- CDKN2D (cyclin dependent kinase inhibitor 2D)
- CEP72 (centrosomal protein 72)
- CEP76 (centrosomal protein 76)
- CEP83 (centrosomal protein 83)
- CNMD (chondromodulin)
- COMMD4 (COMM domain containing 4)
- CPD (carboxypeptidase D)
- CRX (cone-rod homeobox)
- CTBP2 (C-terminal binding protein 2)
- CXCR5 (C-X-C motif chemokine receptor 5)
- CYP2E1 (cytochrome P450 family 2 subfamily E member 1)
- DAPK1 (death associated protein kinase 1)
- DCAF11 (DDB1 and CUL4 associated factor 11)
- DCAF6 (DDB1 and CUL4 associated factor 6)
- DDIT4 (DNA damage inducible transcript 4)
- DDX31 (DEAD-box helicase 31)
- DGCR6L (DiGeorge syndrome critical region gene 6 like)
- DLEC1 (DLEC1 cilia and flagella associated protein)
- DOCK9 (dedicator of cytokinesis 9)
- DTX2 (deltex E3 ubiquitin ligase 2)
- DYNLT3 (dynein light chain Tctex-type 3)
- EDA (ectodysplasin A)
- EIF5B (eukaryotic translation initiation factor 5B)
- ENDOU (endonuclease, poly(U) specific)
- ERG (ETS transcription factor ERG)
- ESD (esterase D)
- FBXO11 (F-box protein 11)
- FBXO9 (F-box protein 9)
- FOXRED2 (FAD dependent oxidoreductase domain containing 2)
- GPR22 (G protein-coupled receptor 22)
- GPX1 (glutathione peroxidase 1)
- HACL2 (2-hydroxyacyl-CoA lyase 2)
- HAVCR1 (hepatitis A virus cellular receptor 1)
- HECW1 (HECT, C2 and WW domain containing E3 ubiquitin protein ligase 1)
- HEMK1 (HemK methyltransferase 1, mitochondrial release factors N(5)-glutamine)
- HHLA1 (HHLA1 neighbor of OC90)
- HSD17B11 (hydroxysteroid 17-beta dehydrogenase 11)
- HUS1 (HUS1 checkpoint clamp component)
- IGLV6-57 (immunoglobulin lambda variable 6-57)
- INF2 (inverted formin 2)
- JPT2 (Jupiter microtubule associated homolog 2)
- KCNN4 (potassium calcium-activated channel subfamily N member 4)
- KDM4A (lysine demethylase 4A)
- LAMB4 (laminin subunit beta 4)
- MAGOHB (mago homolog B, exon junction complex subunit)
- MAIP1 (matrix AAA peptidase interacting protein 1)
- MTCL1 (microtubule crosslinking factor 1)
- MTERF3 (mitochondrial transcription termination factor 3)
- NOSIP (nitric oxide synthase interacting protein)
- NPAS2 (neuronal PAS domain protein 2)
- NR0B1 (nuclear receptor subfamily 0 group B member 1)
- NR0B2 (nuclear receptor subfamily 0 group B member 2)
- NRG1 (neuregulin 1)
- P2RY2 (purinergic receptor P2Y2)
- PDGFRL (platelet derived growth factor receptor like)
- PIH1D1 (PIH1 domain containing 1)
- PLCE1 (phospholipase C epsilon 1)
- PPP1CC (protein phosphatase 1 catalytic subunit gamma)
- PPP1R14B (protein phosphatase 1 regulatory inhibitor subunit 14B)
- PTK2B (protein tyrosine kinase 2 beta)
- RBM12B (RNA binding motif protein 12B)
- RECK (reversion inducing cysteine rich protein with kazal motifs)
- SCRN1 (secernin 1)
- SEC23A (SEC23 homolog A, COPII component)
- SIGLEC8 (sialic acid binding Ig like lectin 8)
- SLC27A3 (solute carrier family 27 member 3)
- SMNDC1 (survival motor neuron domain containing 1)
- SPICE1 (spindle and centriole associated protein 1)
- SYNGR3 (synaptogyrin 3)
- TALDO1 (transaldolase 1)
- TANC2 (tetratricopeptide repeat, ankyrin repeat and coiled-coil containing 2)
- TAX1BP1 (Tax1 binding protein 1)
- TCERG1 (transcription elongation regulator 1)
- UBQLN2 (ubiquilin 2)
- UFM1 (ubiquitin fold modifier 1)
- UNC93B1 (unc-93B1 regulator of TLR signaling)
- YIPF1 (Yip1 domain family member 1)
- YME1L1 (YME1 like 1 ATPase)
- ZNF329 (zinc finger protein 329)

Down-regulated or lower (166):
GTPBP4 CDH18 MYL9 NOP14-AS1 CHL1 ARHGEF40 EGFR ACAD8 MAN2B1 ACTR5 APAF1 GPATCH3 CNIH1 WASF3 CEBPB ADO ARMC8 MAPKAPK5 HPGDS TIMM17B CD47 ANKRD36BP2 CD84 ECEL1 DBN1
GSTA1 PRUNE1 GPR25 CD6 CDK10 ASB1 HNRNPC CALML4 GPX7 NENF CYP3A43 CYP1A1 GRN RPN1 HROB DLX4 SACK1E NTRK2 ETV5 FGF18 FXYD3 CES3 IGF1R BBX CAMK2B
OXCT1 ASS1 FUBP1 EIF4G1 CDC14A RETREG2 COL11A1 EGFL6 COPS7B ATM ANXA5 H2BC5 GHR FERMT2 ELMO1 DNPH1 CREBBP PLEKHJ1 LSR ESRRA CNOT4 CD69 CD320 ADD3 ATP5MJ
ERG28 ARFRP1 ADGRB3 CNTLN COL4A6 GTF2A1 CIAO3 CCL22 ARL1 COL5A1 FLJ11292 ATRN ITGB5 CD86 COA1 CADM4 BTN3A1 GUCA2B CWH43 CIC KIFBP CDC42BPA PPIG FEZ2 ZNF862
GK TMEM259 ARHGDIB ADCY2 GFI1B CDKL5 AMD1 ARMC9 CYP2D6 ATP8B4 AP4S1 DNAJC1 CXCR3 ZC2HC1C STAT5B DOT1L COL10A1 ANO10 CENPA COPS8 HSPH1 AJAP1 GRK3 PTPRC ARSL
ARID1A FAM215A GPLD1 CTDP1 DAXX DUSP3 ANKRD27 TFDP1 FRAT1 API5 CYP19A1 H2AZ2 FCAR CDC123 CALCRL PCM1 EBP AGK FRAT2 H2AC8 CETP CLDN9 C2CD2 PHGDH CLTA
CASP10 FANCE DDX27 TMEM97 ACOT13 APPBP2 DEGS1 ENOPH1 SPR MELK GMIP DKC1 ARHGEF10 ASPH ACTB PSME2
